Set: PKN2.PRKACA.PRKCE.ROCK1.ROCK2 CPC006 CL34 6H:BRD-A58280226-001-01-2:4
Species: Homo sapiens
Database: KEA3, L1000FWD kinase drug targets library
Content: genes that change under drugs that target the kinase (L1000)

Genes (436):
ABCA1, ACAT2, ACP5, ACSL4, ACTR1A, ADA, ADAM9, ADGRG2, ADM, AEBP1, AK4, AKAP12, AKR1C1, AKR1C2, AKR1C3, AKT3, ALDH1A1, ALDH1A3, AMFR, ANGPT1, ANXA1, ANXA6, APRT, AQP3, ARG2,
ARHGAP29, ARHGEF18, ARL5A, ATP11B, ATP1B1, ATP5MC2, BAG2, BASP1, BCL11A, BRD2, BRD7, BTG1, BUB3, C7, CA12, CA9, CALML5, CAMK1, CAMK2N1, CAP2, CARHSP1, CAST, CAV1, CAV2, CCDC22,
CCN1, CCN2, CCN3, CCNI, CD164, CD200, CD24, CD9, CDC42, CDCP1, CDH11, CDK18, CDK2AP1, CEACAM6, CENPN, CH25H, CHEK1, CHI3L1, CHMP2A, CITED2, CLCA2, CLEC11A, CLIC1, CLIC5, CLNS1A,
CLU, COL10A1, COL13A1, COL1A1, COL3A1, COL4A5, COL4A6, COL6A3, COX6B1, COX7C, CPD, CPE, CPQ, CPSF1, CRIM1, CRISPLD2, CRY1, CSGALNACT1, CSRP1, CST1, CTDSPL2, CTSS, CXCL1, CXCL14, CYB5A,
CYC1, CYLD, CYP4B1, DAXX, DCN, DDIT4, DDX3Y, DDX42, DGAT1, DHCR24, DHX40, DNAJB1, DNAJC12, DRAM1, DSC2, DSP, DST, DYNLRB1, DYRK2, EBAG9, EDF1, EEF1A2, EEF1D, EFEMP1, EIF1AX,
EIF1AY, EIF3G, EIF4B, EIF5, EIF5A, ELOB, EMP2, ENO1, ENPP1, EPHA4, ERG, ERV3-2, ESR1, ESRP1, ETS2, EZR, FABP5, FAR2, FCER1A, FCER2, FERMT2, FHL1, FHL2, FNDC3B, FOCAD,
FOS, FOSB, FST, FXYD3, FXYD5, FZD10, G0S2, G6PD, GABRP, GALNT1, GAS1, GFAP, GLS, GLUL, GNAS, GNG4, GOLIM4, GPAA1, GPM6B, GPRC5A, GREB1, GSTP1, GSTT1, GULP1, H2BC8,
HBB, HEG1, HELZ, HERPUD1, HGF, HLA-A, HLA-B, HLA-C, HLA-E, HMGCS1, HNRNPH1, HOMER1, HOPX, HOXB6, HOXC6, HPGD, HSBP1, HSF1, HSPA6, HSPB8, ID1, IFI16, IFIH1, IGFBP5, IGL,
IGLJ3, IGLV3-19, IL17RB, IL18, IL6ST, IL7R, IMPA2, IRF4, IRF8, ITFG1, ITGA5, ITGAM, JAG1, JAG2, KDM5D, KLF2, KLK5, KPNA2, KRT13, KRT14, KRT17, KRT19, LAMP3, LDLR, LEF1,
LGALS1, LGALS3, LIMS1, LPCAT1, LRRFIP1, LSM14A, LTF, LXN, MAGED1, MAGED2, MAL, MAP3K8, MATN2, MCUR1, MED13L, MET, MGP, MID1IP1, MLF1, MMP1, MMP12, MOCOS, MPDZ, MSMB, MSMO1,
MT3, MTCL1, MTF2, MXRA7, MYBL1, NBL1, NCAPD2, NDN, NDUFA3, NELL2, NES, NFATC1, NID2, NKTR, NLGN4X, NME4, NPY1R, NR2F2, NR4A1, NT5DC2, NUDT21, NUP210, NUP50, NUP62, NUSAP1,
OLA1, OLFM1, OLR1, OPHN1, P4HTM, PAEP, PAICS, PAIP1, PAM, PAN2, PARM1, PARP8, PCTP, PDGFD, PDLIM3, PEBP1, PEG10, PFDN4, PFKFB3, PFN2, PHF1, PIGP, PIK3C2A, PIK3C2B, PIP4K2C,
PKIA, PKM, PLAGL1, PLAT, PLCB1, PLCB3, PLEK, PLOD1, PLS3, PNMA1, POLR2C, POLR2E, POLR2L, POSTN, PPFIA1, PPP1R7, PPP2R1B, PPP3CA, PRDX2, PTGDS, PTK6, PTPRD, RAB21, RAB2A, RAPGEF5,
RARRES1, RASL11B, RBP1, RCBTB1, RFC5, RGS5, RHOB, RIN2, RIPOR2, RNF167, RPL26L1, RPS26, RPS4Y1, RRS1, S100P, SARAF, SATB2, SCUBE2, SDC2, SEC14L1, SELE, SEMA4D, SERINC3, SERPINF1, SFN,
SFXN3, SIRPA, SKAP2, SLC1A3, SLC24A3, SLC39A4, SLC52A2, SLC5A6, SLC6A8, SLC7A5, SMAD7, SMAP1, SNHG14, SNRPB, SOCS2, SORD, SPARCL1, SPOP, SPRED2, SPRR3, SRSF6, ST18, STAR, STARD7, STAT1,
STC1, STK38L, STK39, STN1, STXBP2, SULT1C2, SUPT3H, SYT1, TACC1, TACSTD2, TAX1BP3, TCF7L2, TENT5A, TEX2, TFPI, TFPI2, TGFB2, TGFBI, THBS1, TIMP1, TLCD3A, TLR4, TM4SF1, TMEM123, TMEM158,
TMEM47, TNPO1, TNS3, TOMM20, TPBG, TPD52, TRBC1, TRIM2, TSC22D1, TSEN34, TSPAN31, TSPAN7, UBAP2L, UBE2S, UBE3C, UCKL1, UGT2B28, UQCRB, UTP14A, VAMP8, VGLL4, VIM, VLDLR, VPS28, VPS35,
VPS72, WFS1, WWP1, XIST, YWHAB, ZBTB18, ZBTB20, ZFAND1, ZFPM2, ZNF7, ZSCAN18
